Organism: Homo sapiens
Source: Enrichr library LINCS L1000 Chem Pert
Set type: genes differentially expressed after treatment with a drug or compound
Resource: https://clue.io/

Up-regulated or higher (65):
ADD3 ADRB2 AMFR ANXA1 ARHGEF4 ATP2B2 AXL CD3D CEMIP COL11A1 COL1A2 CSRP2 DKK3 EGR1 EMP1 FAM107A FEZ1 FGFR3 G0S2 GNG11 GPNMB HEG1 HLA-C ID4 IGFBP3
IGFBP7 IL6 ITM2A LDB2 LDHB LIMCH1 LOC100272216 LOXL2 LPAR6 MAOA MAP4K4 ME1 MGLL MSLN NQO1 NREP PCK1 PDZD2 PLAAT4 PSMB8 PSMB9 RCBTB2 RGS1 RGS5 RHOBTB3
SCG5 SERPINF1 SLC1A3 SPARC SPARCL1 STC1 STEAP1 TCF4 TF TFPI TIMP3 TSPAN7 UQCR11 WASF1 WNT5A

Down-regulated or lower (35):
CYP1B1, FGFR2, SEMA3C, ADO, BASP1, TSPYL5, GABRP, NPY1R, TXLNA, USP7, SLC7A1, LXN, HSPA8, DKK1, SLC38A2, NFKBIA, CD24, GATA3, ERLIN1, CDC20, MIA, KLHL21, JADE2, GREB1, KRT23,
FZD7, ATP1B1, TACSTD2, RAE1, NET1, ZFP36L2, KRT14, XBP1, PCNA, NEDD9

Gene list: LJP006 MCF7 24H-alvocidib-3.33
